Organism: Homo sapiens
Source: Enrichr library RNAseq Automatic GEO Signatures Human
Set type: genes differentially expressed between conditions of a GEO RNA-seq study

Up-regulated or higher (250):
ATXN7L3, CLUHP3, FBN1, AMPD3, ZBTB4, GUCA1B, OLFML2B, SNAI2, DNAAF11, RP11-341D18.5, ZNFX1, PNPLA3, ADGRL1, CDK20, EZH1, ARSI, FAM20C, QSOX2, WHRN, ATP10D, ADPRH, GPNMB, RPTOR, SAMD13, CARD6,
GRN, MFSD11, RTL6, PRKN, FLT3LG, ARHGAP10, PSTPIP2, GSAP, ADCY1, ESYT3, SUPT6H, CBX1, NAV2, HHAT, RNF208, SEMA6B, ZBTB8A, SHROOM2, COL16A1, NF1, ERMAP, MED13, FTCDNL1, COL4A2, RNF212,
AADAC, MPP2, GSDME, ZMAT3, CCN3, AC010547.9, TFRC, FAS, TRIM58, ZBED4, COL6A4P1, CHST4, AHRR, RP11-1281K21.1, ATG14, DTX3, ZCCHC14, NUP214, ERAL1, WDR45B, PDLIM4, TOX2, MSL1, SLC27A2, HEXIM1,
ANXA10, USP38, PIGS, ABCA5, UCN2, GTF2IRD1P1, PCYOX1L, TSC1, MED24, GLI3, CELSR3, CBX6, NPBWR1, CLDN11, SETX, SYNRG, PRKAR1A, EMC1, HSPA1B, SLC1A1, ZNF883, MOB3C, LONRF2, EFL1P1, FHIP1B,
PKD2, HLA-B, PANX2, FBXW11P1, PTCHD4, NUFIP2, RND3, NPLOC4, ZSWIM1, IGFBP5, TEX15, OGFOD3, FOXO6, NUP188, GTF3C4, TUB, CHST3, SPATA33, USP47, OTUD4, ALKBH3, CPT1C, NPTXR, RP11-34P13.16, DUSP3,
AZIN2, DHX8, BAIAP2, FLRT2, GOLGA8N, BMP6, AHI1, TP53, INPP4B, ZNF503, STK32B, NUDT11, OXCT2P1, NUP210, GAB1, TUT7, GJC1, HTR2C, ZNF106, BMP4, ADGRB2, NLRC5, SBF1, RASD2, CHD3,
DNAJB5, IGFL2, SLC46A1, PIP4K2B, AADACP1, ZFP90, BLTP2, ZNF629, BLMH, CD58, PURB, FZD2, LAYN, KCNK5, PRKCZ, RAPGEF2, PAPPA, NGFR, PIERCE1, CLXN, RETREG3, PABIR1, SCAMP5, GASK1B, GBA3,
GGT4P, TBCD, CA11, PRDM11, SLC2A6, INVS, SAGE1, MMP16, TAOK1, QSER1, TUT4, NRP2, IFI44, ZNF555, ZBED5, IGSF10, DPP7, TEF, PHF12, GCNT1, GJA1, SSC5D, LDOC1, CLOCK, IRX3,
CIMIP2C, ZNF827, SOCS7, TNIP3, TRABD2A, SPECC1, TOP2A, DNAJC6, ZNF830, NMT1, SOX9, KAT2A, MELTF, CD70, IGFBP7, LRRC37A3, TRIM32, PER3, PSMC1P1, B4GALT5, CERK, FGF1, RNF213, C11orf58, ABCA13,
GPATCH8, ARHGEF17, PTK7, BRD3OS, MBNL3, RP11-562I5.1, BTBD7, EID1, PLEKHM1, AGPAT3, MED1, COL7A1, BACH2, STARD3, COL4A1, CYRIA, NFX1, ARHGEF25, SH3BP5, ZNF66, TYW2, FNDC10, STAC, SMIM3, APLP1

Down-regulated or lower (250):
VSTM2L, AWAT2, NRGN, NAMPT, DIAPH2, BKGD, ARPC1B, TMEM243, DCPS, ANXA11, AASDHPPT, SCARA3, DPYD, TWSG1, CATSPERT, GALNT1, FOXRED1, ZSWIM5, ARMC10P1, PRDM9, FHIP1A, CCL3L3, NUDT4, NT5C2, FYRD1,
CWC15, PYROXD1, GLRX2, IL18, SFMBT2, ERP29, CYP2C8, CRYAB, YAP1, HMBS, CCDC82, RP11-1023L17.1, SLC28A2, TRAV16, PODN, IL6, GRIN2A, NKAPD1, TRPA1, UBASH3B, MYL12A, NHSL2, PITPNC1, COX20, ORMDL2,
TSPAN14, TRBV30, WDR44, LIMD2, TBL1X, NR2F1, TMEM204, DLAT, NXPE2, ITSN1, PAG1, CAV2, ACAT1, REXO2, CORO1B, GLB1L3, RGS10, PJA1, ANK1, ABCC12, TACC2, BNIP3, SHROOM3, MAGOHB, IFIT5,
IKBIP, ALG9, TMSB10, ATP5MG, MAML2, HYLS1, HOXB8, NALF2, PNMA2, PPP1R14A, PAFAH1B2, CD9, DDX6, MBP, MUC16, APLP2, PHKA1, TRBC1, FADS2, MYOF, RPUSD4, CNTN3, CAPN1, CUL5, UBE4A,
PPFIA2, SLC37A4, PTS, TMEM123, RP11-577H5.1, SLC6A15, TAF1D, KCNN2, ISX, TSSC2, FDX1, KCNAB3, VEZT, JRKL, PLXNC1, ZNF300P1, SACK1F, FAM76B, YIPF6, UQCRB, PLCB2, ARPC1A, SLC16A4, DMTF1, RAB3B,
GOLGA7B, PUS3, PGM1, MRE11, IGFBP1, MRPL48, PGRMC1, ASAH2B, TRAPPC4, TMEM218, RHEB, ONECUT3, IPCEF1, B4GALNT4, SRSF8, SLC2A13, AP2S1, SORBS3, MACIR, ANAPC15, ACER3, ARHGEF12, VGLL3, BZW1P2, EZH2,
ZNF202, SLC25A5, PAWR, PLAAT3, VGF, SIRAL1, LAS1L, ACAD8, MORC4, LONRF1, CLDN2, ANKRD1, HIPK2, C2CD4A, STT3A, PEAR1, COL21A1, NLRP3P1, PAX9, EFNB1, ATP5F1C, ALKBH8, RPL39, BAHCC1, SNX19,
ZNF608, NR2C1, NNMT, OR51B2, RPS25, ZPR1, ARHGAP45, CEP295, ING3, HMOX1, HDAC7, GAB3, SLC38A4, PLS3, DCUN1D5, SSBP1, TES, INPP5F, SEC61G, NCAPD3, GRAMD2B, POGLUT3, CCNP, ITPRIPL1, SMYD2,
CEP57, C2CD2L, COMTD1, ALG13, ZFAND1, CYSTM1, ARCN1, NDUFB2, SCARF1, BAIAP2L1, GSTA4, RAB6A, MGAT5, ENDOD1, FKBP5, CHEK1, SRPRA, TRAV17, CD3D, MCTS1, OR7E12P, MED17, CPHL1P, VPS26B, PLCB1,
SLC25A3, CTSC, TIRAP, RABGGTB, TRIB3, DDX10, AKR1B1, LETM2, BCAP29, DOCK4, MAP7, SDHAF3, HAPLN1, FHAD1, MTMR2, MAGEA2, RDX, H1-0, SDHD, CAV1, RP11-277P12.6, DPAGT1, VSIG1, TIMM8B, ZW10

Gene set: Bht-101 Ash1L Ko Lines GSE147076 1
Study: GSE147076
